Organism: Homo sapiens
Source: Enrichr library LINCS L1000 Chem Pert
Set type: genes differentially expressed after treatment with a drug or compound
Resource: https://clue.io/

Up-regulated or higher (54):
- ACSF2 (acyl-CoA synthetase family member 2)
- ADAMTS7 (ADAM metallopeptidase with thrombospondin type 1 motif 7)
- ADAP1 (ArfGAP with dual PH domains 1)
- ANKRA2 (ankyrin repeat family A member 2)
- AOX1 (aldehyde oxidase 1)
- APEH (acylaminoacyl-peptide hydrolase)
- ARHGAP26 (Rho GTPase activating protein 26)
- ATP6V0C (ATPase H+ transporting V0 subunit c)
- ATXN7L1 (ataxin 7 like 1)
- AVEN (apoptosis and caspase activation inhibitor)
- BCLAF1 (BCL2 associated transcription factor 1)
- BEX4 (brain expressed X-linked 4)
- BIRC3 (baculoviral IAP repeat containing 3)
- CASP6 (caspase 6)
- CDC14A (cell division cycle 14A)
- CHRNA4 (cholinergic receptor nicotinic alpha 4 subunit)
- CORO1A (coronin 1A)
- CTBP2 (C-terminal binding protein 2)
- CYFIP1 (cytoplasmic FMR1 interacting protein 1)
- DNAI2 (dynein axonemal intermediate chain 2)
- ELOVL6 (ELOVL fatty acid elongase 6)
- ETAA1 (ETAA1 activator of ATR kinase)
- FTSJ1 (FtsJ RNA 2'-O-methyltransferase 1)
- GAPDH (glyceraldehyde-3-phosphate dehydrogenase)
- GDPD5 (glycerophosphodiester phosphodiesterase domain containing 5)
- GOSR1 (golgi SNAP receptor complex member 1)
- HCG4B (HLA complex group 4B)
- HNRNPA3 (heterogeneous nuclear ribonucleoprotein A3)
- ITPR1 (inositol 1,4,5-trisphosphate receptor type 1)
- JPT2 (Jupiter microtubule associated homolog 2)
- KAT7 (lysine acetyltransferase 7)
- KHDRBS3 (KH RNA binding domain containing, signal transduction associated 3)
- KIF15 (kinesin family member 15)
- L1CAM (L1 cell adhesion molecule)
- LCOR (ligand dependent nuclear receptor corepressor)
- LMO4 (LIM domain only 4)
- NEU2 (neuraminidase 2)
- NRF1 (nuclear respiratory factor 1)
- PDE4DIP (phosphodiesterase 4D interacting protein)
- PIGB (phosphatidylinositol glycan anchor biosynthesis class B)
- PKLR (pyruvate kinase L/R)
- PLXNB2 (plexin B2)
- PRDM2 (PR/SET domain 2)
- PTMA (prothymosin alpha)
- SLC25A46 (solute carrier family 25 member 46)
- SMNDC1 (survival motor neuron domain containing 1)
- SRCAP (Snf2 related CREBBP activator protein)
- TARBP1 (tRNA guanosine 2 -O-methyltransferase TARBP1)
- TNFRSF21 (TNF receptor superfamily member 21)
- ZNF839 (zinc finger protein 839)
- ZNF84 (zinc finger protein 84)
- ZNRF4 (zinc and ring finger 4)
- ZZEF1 (zinc finger ZZ-type and EF-hand domain containing 1)
- ZZZ3 (zinc finger ZZ-type containing 3)

Down-regulated or lower (38):
- HMBS (hydroxymethylbilane synthase)
- FXYD5 (FXYD domain containing ion transport regulator 5)
- CHD3 (chromodomain helicase DNA binding protein 3)
- ZNHIT2 (zinc finger HIT-type containing 2)
- GMNN (geminin DNA replication inhibitor)
- COL8A1 (collagen type VIII alpha 1 chain)
- FLNA (filamin A)
- CEP85 (centrosomal protein 85)
- ZNF783 (zinc finger protein 783)
- BECN1 (beclin 1)
- PIP4K2B (phosphatidylinositol-5-phosphate 4-kinase type 2 beta)
- CDH4 (cadherin 4)
- BEND5 (BEN domain containing 5)
- MAPKAPK5 (MAPK activated protein kinase 5)
- BCAT1 (branched chain amino acid transaminase 1)
- BSPRY (B-box and SPRY domain containing)
- LSR (lipolysis stimulated lipoprotein receptor)
- DKC1 (dyskerin pseudouridine synthase 1)
- SGCB (sarcoglycan beta)
- ARPC4 (actin related protein 2/3 complex subunit 4)
- FLT1 (fms related receptor tyrosine kinase 1)
- LRRC15 (leucine rich repeat containing 15)
- SNCA (synuclein alpha)
- PYGL (glycogen phosphorylase L)
- APC2 (APC regulator of Wnt signaling pathway 2)
- RAI14 (retinoic acid induced 14)
- CCL19 (C-C motif chemokine ligand 19)
- NREP (neuronal regeneration related protein)
- PRB1 (proline rich protein BstNI subfamily 1)
- DHRS2 (dehydrogenase/reductase 2)
- ZNF586 (zinc finger protein 586)
- FBXL12 (F-box and leucine rich repeat protein 12)
- KLF9 (KLF transcription factor 9)
- TMEM132A (transmembrane protein 132A)
- CHRNB1 (cholinergic receptor nicotinic beta 1 subunit)
- CMPK1 (cytidine/uridine monophosphate kinase 1)
- DSCR4 (Down syndrome critical region 4)
- ACSBG1 (acyl-CoA synthetase bubblegum family member 1)

Set: CPC012 NPC 24H-BRD-K74711637-10.0
